# TP63 DEPLETION HUMAN GSE5993 CREEDSID GENE 90 UP

Organism: Homo sapiens
Source: ChEA3 benchmark signatures
Content: genes that go up after a single transcription factor is knocked out, knocked down or overexpressed (GEO study)

Genes (214):
ID1, IFITM2, DNAJB11, TRIM26, PLSCR1, IFI27, LCN2, OAS2, NT5C3A, PARP14, CEACAM1, PSME2, PLAC8, SLPI, IFI30, IRF9, PLAU, HLA-F, CEACAM6, ALDH1A3, MYD88, DDIT4, LMO2, SLC25A28, UBE2L6,
TSPAN1, MCU, RTP4, GPRC5A, IRF1, PSME1, TPT1, HLA-A, IGFBP6, KLK11, IFIT5, ADAR, RPS14P3, IRF7, RAP1A, MT-CO2, CDKN2A, H3-3B, ELF3, KLK10, MYOF, CSTB, H2BC12L, PARP12, SNHG6,
FTH1P5, IFIT1, HERC5, RPL4, RPS3, TRIM25, JUNB, LY6D, H2AC6, IFI16, MT1X, BST2, OAS3, CHMP5, IFI6, S100A7, TACSTD2, GALNT12, EIF2AK2, COTL1, DKK1, MUC20, CD274, HERC6, NME1,
IL1RN, CYSTM1, MX1, PSMB8, LGALS3BP, SP110, AQP3, HSPA5, S100A11, TRIM21, RPL35, PSMA6, HLA-J, XAF1, MX2, ID3, DTX3L, STAT2, KRT8, SAMD9L, PPL, NEURL3, IFIH1, CXCL10, ANXA2P2,
GBP1, TOB1, IFIT2, ZFAS1, SAMD9, LGALS9, DCAF6, SAMHD1, ANXA2, PNPT1, SHISA5, PSMB9, BATF2, MARCKSL1, RPL13A, DHRS9, PPA1, CLTRN, ASS1, TLR3, MT-ND2, IFI44L, SPATS2L, HSP90AA1, S100A6,
MALL, SLC25A6, IFITM3, PARP9, OAS1, KRT13, H1-2, S100A9, MT2A, SLC20A1, SLFN5, TRIM22, MT1H, HLA-C, RPS2, GBP3, LRATD2, PKM, TXNIP, LAMP3, RSAD2, ZNFX1, KRT18, FTH1, TNFSF10,
OASL, HLA-B, SLC25A5, CSTA, WARS1, DDX60, B2M, F3, PLAAT4, S100A8, RIGI, TMSB4X, STAT1, PMAIP1, SDCBP, TDRD7, UBA1, EPHA2, PSMB10, MT1HL1, HLA-G, H2BC5, EMP1, ISG15, LAP3,
CLDN7, STARD5, HLA-E, USP18, H2BC12, S100A16, KLF10, SPRR1B, PLS3, IER2, RPS27, EEF1A1P9, IGFBP3, TMSB10, IFI35, TRIM5, IFIT3, IFITM1, PTGES, ZC3HAV1, CBX4, CMPK2, LAPTM4A, LGALS3, UCA1,
MT-CO1, MAT2B, NCOA7, GMNN, SAT1, TAP1, ANXA1, RPL39, MT-ND4, UBC, H1-0, IFI44, ANXA11, NMI
